# ALK.MET PCLB003 PC3 24H:BRD-K78431006-001-05-2:10

Organism: Homo sapiens
Source: KEA3, L1000FWD kinase drug targets library
Content: genes that change under drugs that target the kinase (L1000)

Genes (464):
XIST MGLL ABCG1 PRC1 PCK2 WDR45 CALD1 DDX3Y CBLB S100A10 SUSD6 MXRA7 KIF20A STAB1 SMC4 PDZK1IP1 TGFBI HBP1 LMO2 RAB25 GTF3A MOAP1 TMEM176B PPP1R14B MYBL2
MARCHF6 MCUB NAE1 SAT1 BAG6 TFF3 PTTG1 NFKBIA UBE2C JADE2 PRKCB PRKAR2B KDM3A CNIH4 AARS1 NCOA3 SDC3 SCG2 POLR2I CDKN1A VEGFA YWHAE ADH5 CTDSP2 AMIGO2
PRDX4 MCAM FGF13 MLF1 PPL CD8A SUPV3L1 TPP1 FEN1 IFI27 H1-0 GPX3 MKRN1 ELF3 KLHL24 CHODL MARCKSL1 GCA ID4 AKR1C1 TNS1 CCNE1 BCAM TLK2 PBK
GPRC5A CEP55 DHCR24 EDNRB ZFAND5 HBB MRPS30 AREG HLA-E LGALS8 IL6 THBS1 CHGB S100A8 AKR1C2 ST3GAL5 CEBPD POLE2 SECISBP2L BASP1 SCGB2A2 TUBB2B PAICS GOLT1B SEPTIN11
FBXO21 SNRNP25 CCDC85B FABP5 MMD PPIF FAM171A1 HMGB2 TNFRSF11B ETV1 RRM2 KAZN NMU APOD AGT BACH1 TRIB1 FOXO1 ACBD3 CLIC4 HMGN3 LPL AGPAT5 DNAAF5 TPSB2
PER2 CCL5 NME5 ANXA2 KDM5A CELF2 MLPH ADAM10 SRGN HERPUD1 S100A9 GOT1 PTPRZ1 PRKCA NTS ITM2B ODC1 IKBKE YKT6 PUS7 PHKA1 CD9 CSRP2 NPM1 CENPA
NECTIN3 VCAN CLDN10 SAXO6 TM4SF1 TACSTD2 BTG1 COTL1 S100A6 SPON1 PTPRF RFC4 BIRC5 ALOX5 JUP SLC35F2 SFTPB FRY SDC2 TCFL5 PAPSS2 HSP90AA1 DHRS2 EZH2 GRB14
BUB1B SERPINE2 LGALS1 TCTN1 ANK3 DCK MAGEA3 NIBAN1 MDFIC SELENOP LSM6 KLHL21 PRKD3 LSM7 NOP16 CENPE DUSP4 CYCS SCRG1 LEF1 TGOLN2 FOSB USP9X AFP ITGAE
PRPS1 DARS1 MAGED1 TUBA3D RPS4Y1 GDF15 F13A1 CX3CR1 SKP2 ENPP2 SIVA1 CYTL1 MAGEA6 GAS2L1 ATP9A CAV1 CCL20 OBSL1 VAV3 TNIP1 GZMB AMOTL2 PCDH17 LAMB3 NEDD9
CALU GSTP1 CXCR4 ISG20 SPA17 CTSA WIPI1 GRWD1 DNAAF11 CDC20 SLC38A1 CLDN4 SCGB1D2 H2AZ2 CLEC11A ATP6AP1 CDKN3 GAL MYBL1 NME1 TSPAN13 IGF2BP3 CKB CSGALNACT1 INSIG1
S100P ATP2A2 KLF9 ME2 SFTPA2 ERBB3 N4BP2L2 SLC38A2 CDH2 G3BP1 GJA1 SNRPA STAG2 SCML1 TOX3 P2RX4 CPD EFEMP1 PDGFD ADH1B DDX17 CASD1 FSCN1 COL9A2 ANKRD10
SFN MFAP5 ITGB6 ACKR3 FBP1 SLC16A1 PLEKHJ1 SCNN1A BDKRB2 KIF18B MAX TUBB3 TRIP13 CD55 IER3 KYNU SPINT1 PGD DEFB1 HES1 HMMR ARL4C IRS2 WASHC4 COMMD8
TRDV3 PTGDS ARHGEF3 SLC2A3 LTF PALLD ELL2 ABR SOX9 CPE GNLY LMNB2 SULT1C2 CKS2 IFNAR1 DNAJA1 FGFR3 VGLL4 OLR1 GOLIM4 BTG2 EGFR ID1 LIF MTUS1
DOCK9 VAMP8 TRIB3 LAMP1 CDK1 POLR2E PLBD1 GPR88 RAD23B MAFF TFPI2 ANXA1 GSN CD44 OAT ZMYND8 GULP1 SORBS3 KPNA2 MCF2L KRT18 ERG XCL1 FGFR1 DDIT3
DDR1 JPT1 ZWINT DRC9 XBP1 TYMS BEX4 VRK1 RRS1 LDLR CHORDC1 MYH14 TFPI HS2ST1 PTDSS1 SHTN1 SCD ADD3 GZMA MAP2K2 CTNND1 HSPD1 LITAF ZBTB16 HSPA13
KIF5C GLB1L2 GOLGB1 PDIA3 CCNG2 IL1R1 ACYP1 BEX1 ERBB2 POLR2L RANBP1 RETREG2 MELK BNIP3L PCNA H2AX AURKA TPMT KLHDC2 TUBB2A NEAT1 AKAP9 PLOD2 DKK1 AGR2
GRN NUDT1 TACC2 AURKB MYH11 TM6SF1 F11R TOP2A TMEM87A TPSAB1 CSTA POLD4 HSPH1 NEU1 IGFBP4 YPEL5 SCNN1B GPM6B ATP6V1G1 CDC25A GBP2 EPHA3 SPINT2 LSM4 CUL4B
CLDN3 ARID4B CCN2 ST6GALNAC2 PKD1P1 DDIT4 MAGED2 EPB41L2 LYZ SLC6A14 UBE2S RBM47 BAG2 MYO1C BAD STC2 DIO2 MBTPS1 ALDH2 CCDC86 IGFBP2 MTERF3 NUPR1 NNMT TMEM14A
HDAC6 CCL19 TRD CDC50B FOLR1 NR4A2 TPPP3 CXCL14 COX11 MATN2 CEACAM6 MCL1 CHAC1 TMSB15A
